Organism: Homo sapiens
Source: Enrichr library L1000 Kinase and GPCR Perturbations
Set type: genes differentially expressed after knockdown, knockout, mutation or overexpression of the named gene
Resource: https://clue.io/

Up-regulated or higher (300):
FAM106A, NPHP1, STK25, ASMT, SH2B1, TOP3B, RIOK2, ATXN3L, POLG, WRAP53, GGTLC2, MTHFSD, KRT12, C22orf46P, LOC647070, VEZT, PIK3R3, BABAM2, TTYH1, RBM12B, PIAS2, DMRT1, RNF32, ZXDC, FOXO4,
SSTR3, ERCC1, SLC4A5, TRIM29, ENTREP2, DLX4, IFNA2, ARHGAP24, MEF2D, HEXA-AS1, ATP8B3, LINC00837, TCHH, RPL39L, MTMR7, ADISSP, ADAMTS12, KCNK13, AP3S1, CCNA1, CCDC144A, RECQL5, ZER1, GMIP, PDE1B,
PCDH11X, TCL6, TXNDC15, ARGLU1, LINC00574, TMA16, RAP1GDS1, MAP4K2, KRI1, PHF3, PTGER1, DENR, RPE65, KCNQ4, SPEF1, APOBEC3F, GPR68, GGA1, PMCH, PKD2L2, CTPS2, YJU2, CIC, OR2B2, MZB1,
MYT1L, RBMY2FP, DYNC1I2, IVD, DRC4, PPBPP2, PMS2P3, TEX41, IRX4, DNAH2, NPDC1, ZNF668, KLHL27, HECA, GATD3, SCMH1, USP29, TAS2R3, MCAT, MAGIX, ITGA8, SBF1, LRRC3, KRTAP2-4, TRAPPC11,
KLF17P1, HCG9, DNAAF8, DNAH9, PACC1, GPN2, SNRNP200, LRP2BP, HCP5, PLCH2, ZNF419, SNX1, HTR1A, PAPOLB, NME6, DOK1, ZNF768, MAGEB3, ZNF16, KRT33B, KDM5A, SFI1, CNBP, FBXL14, PRKN,
LOC80054, MLLT1, NTNG1, DCAF17, MSH3, TTLL5, CNOT4, CPN2, CYP2A6, LLGL1, NGRN, APBB3, EAPP, PCDHGA11, ZNF391, RRH, ARAP1, DBP, GPR85, ATP2B3, CAV3, SLC6A13, INPP5E, TBXA2R, DLEC1,
ZNF446, MTRF1L, LRRC14, UBXN1, OR3A1, GFM1, MFSD11, HLCS, WDR41, HR44, SLC25A24, TOB2, TBX1, IKBKB, AGGF1, FUT9, PCDH11Y, ARHGEF4, PPP4R4, RNPS1, RCE1, ADRA2B, DHRS7, CUL7, SCIN,
POLE, SREK1IP1, TMEM94, UCHL5, KHDC4, LDAH, ADCY10, GRTP1, NKAPD1, KSR1, PHKA2, TTC12, APOOL, PARP3, TNPO3, PRMT2IP, CCDC86, DNAH6, OPRM1, APP, OCLN, POU4F3, ESPN, FOXO1, HOXA6,
ZIC4, MNAT1, HIF3A, ZNF493, DELE1, ALG12, TRIM5, NCDN, RTL10, CALD1, HOXB3, ZNF205, FAM32A, C9orf78, SEC14L4, RC3H2, EPN1, HCG26, ZNF197, NOP14-AS1, DALRD3, DARS1, ING3, DOCK3, LTB4R2,
SIRT5, MZF1, APC2, EDDM3A, ARPC5L, MOSPD3, ZNF79, ZFTRAF1, MCF2L2, SPRYD7, MED25, NUBPL, NISCH, MLNR, CSK, ZW10, SP4, RXFP3, DOT1L, INTS9, HES2, PPP1R3D, FZR1, PNLIP, TP53TG5,
ZC3H3, RPL21, ABI2, MYBBP1A, C22orf31, AGAP2, ANGEL1, GPR137, UBE2O, FUBP3, GTF2F1, KCNA4, PRKCG, BNIP1, TCL1B, SLC22A6, DYNC2I1, SCN2B, RAB9BP1, PCDHGB6, SLC24A1, ZXDB, PAIP2B, SLC22A7, BORCS6,
CACNG2, MRPS10, POLH, SOX12, TASL, HOOK2, ZBED8, OR7C1, GPR37L1, XYLB, GAD2, EIF3E, SNRNP70, TRMO, AOC2, SEC31B, SPG21, FBLN2, ROCK1, GCM2, SLC25A22, IGHMBP2, DCAKD, PICK1, TNRC6B

Down-regulated or lower (300):
DNAJC12, USP19, CD69, PFDN1, RAD9A, N4BP2L1, SMYD2, VIPR2, PYGL, STAC, PPFIA2, RBM15, OTULINL, ADAM20, TACR3, CUL1, PALLD, RTN4, GLUD2, ABCC6, MARCKSL1, SCARB1, ARRB1, FOXN3-AS2, SLC37A1,
GJB1, ZNF671, RAB3A, LDHAL6B, GRK4, ST8SIA2, SQSTM1, SV2A, KATNB1, TRIM48, WNT11, STAG1, KIR3DS1, CYP4F12, AVL9, PARM1, SLC2A1, SH3GL1, STX2, LOC100505650, ULK4, KRT85, KYAT3, ENG, ATP9B,
TRD, UTRN, ACTL6B, C8A, KCND1, FEV, ATF2, TMEM144, CRCP, MIF, PSMD14, GLG1, GABARAPL2, POLR2K, TOP3A, SELENOF, SNCG, SDF4, STAG3L4, HSD3B2, FRMD8, CNOT1, IRGC, PLLP, GNE,
TOP6BL, ATF7IP, SCARB2, MAPK8IP1, RPAIN, BEAN1, EDA2R, CYP21A2, NDUFAF5, CDH20, FAABTP, FNBP4, C11orf58, SUMO3, LIM2, SLC19A4P, CYLC1, KRTAP5-9, FLRT1, GSTM4, COX10, MAP2K6, GLE1, GFI1B, MSX2,
PROSER1, FGF14, FAM163A, DR1, SPSB3, PAX7, MIPEP, CLEC1A, FOXH1, GFOD2, ACADVL, TMEM242, BRF2, CRADD, IHH, ASAH1, PSMB1, GP5, KLHL1, HIF1A, TWF2, ZDHHC18, ASTE1, TRDMT1, AQP7,
FOXRED2, TMEM74B, ANGPTL8, ACSL6, A1CF, NBL1, SSBP1, SYT13, GUCY2C, FXR2, SLC11A2, STUB1, IL1RAP, ANK1, SIPA1, H3C3, GNG12, FGF16, CORO2A, OAS1, KDM2A, YWHAZ, VPS54, POMP, CERT1,
BTD, GUCY1B2, FAM66D, LEP, H2AC14, EHD1, FKTN, MAP3K9, MCF2L, NEMP1, EIF4EBP1, LIPG, PRSS22, SYNJ2, UBXN4, HSPA14, ABHD8, IFNA16, EMC3, RNF126, ZIC3, RNPEPL1, KRT83, ALDH5A1, PTPRN,
POU6F1, PCBP1, CALU, FAM186A, HADHA, TIMM10B, ZSWIM1, GNAO1, GID4, NR3C1, CAPN10, BTN1A1, SZRD1, TP53BP2, AOX1, DYNC1LI2, ANKLE2, LY96, SERPINI1, DNAJA1, NUP85, RBM12B-AS1, VPS13D, ICAM5, CDK2,
DRG2, PRKAA1, IFNA21, PPP1R8, MAP3K20, KLF3, COL13A1, SRD5A1, DRP2, IFNW1, MLYCD, TRIM10, LAMTOR5, CIDEC, TMEM100, OR12D3, SUZ12, HGSNAT, MCM6, CLEC2D, HTR1D, SLC35D1, ACTR1B, ATOH1, CDX2,
CRYGA, MISP, TSPAN4, CSF2RA, PRRC1, OTOR, BCO1, IKZF4, C14ORF56, LRP10, RND3, TOM1, PMF1, FAM168A, PIK3R4, WHR1, ZC3HAV1, P2RY6, CYCS, CCNT1, MMP2, SLC35F6, CDC42EP4, CD160, LY6G6D,
EEF1E1, SLC25A12, ASIC2, CTRL, PLOD3, DNM1L, CMA1, B3GNT3, HLA-DQB1, ATXN7, MBD2, TNFRSF10D, ITGAE, TBX6, TBXAS1, ABCG4, SNTB2, DDO, FOXL1, URB2, PHTF1, RNFT2, CASQ1, NDFIP1, CKAP4,
MARCO, ACAT2, TEX13B, EPB42, PNLIPRP1, AAK1, TRPC7, ALOX12, SPARCL1, PRPS1L1, TMLHE, DNAJC22, ARSB, HROB, CYP17A1, CRYBA1, PRR14, CHRNB3, SLC19A3, PTPN12, CLDN11, POLR3F, GTF3C5, OSBPL10, LIMK1

Set: MRGPRD knockdown 96h A375
